Set: UNC2250
Species: Homo sapiens
Database: Enrichr library Proteomics Drug Atlas 2023
Set type: proteins whose abundance changes after treatment with a compound
Resource: https://www.nature.com/articles/s41587-022-01539-0

Up-regulated or higher (148):
ACAD10 ACSF2 ACSS2 ADM AGPAT4 AGRN AHNAK2 ALDH3B1 APOB APOBEC3F ARVCF AXL CCND1 CCSAP CD63 CDA CDKN1A CELSR3 CLK1 CLK4 COQ8A CPA4 CRAT CRELD1 CYP51A1
DCP1B DDB2 DGKA DHCR7 DHRS1 ELMO3 EPM2AIP1 ERG28 EVPL FAM219B FAS FBXL20 FBXL8 FDFT1 FDXR FTH1 FTL GALNT5 GAS6 GDF15 GJB3 GRN H6PD HMGCR HMGCS1
HSD17B7 ICAM5 IDI1 IFIT3 IFITM3 IGFBP6 ITM2B ITM2C KDM4B KDM5B KMT2B KSR2 L1CAM LAMB2 LARGE2 LENG9 LMBRD1 LSS LTBP3 MDM2 MFGE8 MIMS2 MLXIPL MSMO1 MSRB2
MTHFR MVK MVP NBR1 NCOA4 NDFIP1 NDRG1 NHSL1 NOTCH3 NR1D2 NR4A2 NUDT18 OLFM2 OPTN P2RX4 PBXIP1 PCMTD2 PDCD4 PGPEP1 PHLDA3 PLD3 PLSCR3 PPL PRMT2 PSMB10
PTGES PTPRU RAB5IF RBL2 RETSAT RFX5 RNF13 S100A5 SARDH SCD SERPINB5 SERPINE1 SIDT2 SLC16A6 SLC17A5 SLC1A1 SLC25A44 SLC29A2 SLC43A2 SLC67A1 SLFN5 SP110 SPPL2B SQLE SULF2
SUSD2 SYTL1 TACSTD2 TAX1BP1 TJP3 TM7SF2 TMEM59 TMEM63B TNFRSF6B TNFSF9 TOB1 TP53 TP53I3 TRIM2 TSPAN3 TST TTC8 VCAN WDR59 YPEL5 ZBED2 ZBTB38 ZNF444

Down-regulated or lower (148):
- ANLN (anillin, actin binding protein)
- ARHGAP11A (Rho GTPase activating protein 11A)
- ARHGAP19 (Rho GTPase activating protein 19)
- ASPM (assembly factor for spindle microtubules)
- ATAD2 (ATPase family AAA domain containing 2)
- ATXN7L2 (ataxin 7 like 2)
- AURKA (aurora kinase A)
- AURKB (aurora kinase B)
- BARD1 (BRCA1 associated RING domain 1)
- BIRC5 (baculoviral IAP repeat containing 5)
- BUB1 (BUB1 mitotic checkpoint serine/threonine kinase)
- BUB1B (BUB1 mitotic checkpoint serine/threonine kinase B)
- CASP2 (caspase 2)
- CASZ1 (castor zinc finger 1)
- CCDC138 (coiled-coil domain containing 138)
- CCNA1 (cyclin A1)
- CCNA2 (cyclin A2)
- CCNB1 (cyclin B1)
- CCNB2 (cyclin B2)
- CCNE2 (cyclin E2)
- CDC20 (cell division cycle 20)
- CDC25B (cell division cycle 25B)
- CDC45 (cell division cycle 45)
- CDC6 (cell division cycle 6)
- CDC7 (cell division cycle 7)
- CDCA2 (cell division cycle associated 2)
- CDCA3 (cell division cycle associated 3)
- CDCA5 (cell division cycle associated 5)
- CDCA7 (cell division cycle associated 7)
- CDCA8 (cell division cycle associated 8)
- CDKN3 (cyclin dependent kinase inhibitor 3)
- CEBPB (CCAAT enhancer binding protein beta)
- CENPE (centromere protein E)
- CENPF (centromere protein F)
- CENPM (centromere protein M)
- CEP55 (centrosomal protein 55)
- CHEK1 (checkpoint kinase 1)
- CKAP2 (cytoskeleton associated protein 2)
- CKAP2L (cytoskeleton associated protein 2L)
- CLSPN (claspin)
- CPD (carboxypeptidase D)
- DEPDC1 (DEP domain containing 1)
- DEPDC1B (DEP domain containing 1B)
- DIAPH3 (diaphanous related formin 3)
- DLGAP5 (DLG associated protein 5)
- DONSON (DNA replication fork stabilization factor DONSON)
- DTL (denticleless E3 ubiquitin protein ligase adapter)
- DUOX1 (dual oxidase 1)
- ECT2 (epithelial cell transforming 2)
- ESCO2 (establishment of sister chromatid cohesion N-acetyltransferase 2)
- ESPL1 (extra spindle pole bodies like 1, separase)
- EXO1 (exonuclease 1)
- FAM111B (FAM111 trypsin like peptidase B)
- FANCE (FA complementation group E)
- FBXO5 (F-box protein 5)
- FOXM1 (forkhead box M1)
- G2E3 (G2/M-phase specific E3 ubiquitin protein ligase)
- GEN1 (GEN1 structure-specific endonuclease)
- GMCL2 (germ cell-less 2, spermatogenesis associated)
- GMNN (geminin DNA replication inhibitor)
- GPATCH4 (G-patch domain containing 4 (gene/pseudogene))
- GTSE1 (G2 and S-phase expressed 1)
- H1-2 (H1.2 linker histone, cluster member)
- HAUS7 (HAUS augmin like complex subunit 7)
- HELLS (helicase, lymphoid specific)
- HJURP (Holliday junction recognition protein)
- HMMR (hyaluronan mediated motility receptor)
- HOXA10 (homeobox A10)
- INCENP (inner centromere protein)
- IRX4 (iroquois homeobox 4)
- JADE1 (jade family PHD finger 1)
- KIF11 (kinesin family member 11)
- KIF18B (kinesin family member 18B)
- KIF20A (kinesin family member 20A)
- KIF20B (kinesin family member 20B)
- KIF22 (kinesin family member 22)
- KIF23 (kinesin family member 23)
- KIF2C (kinesin family member 2C)
- KIFC1 (kinesin family member C1)
- KNL1 (kinetochore scaffold 1)
- KNSTRN (kinetochore localized astrin (SPAG5) binding protein)
- KPNA2 (karyopherin subunit alpha 2)
- MCFD2 (multiple coagulation factor deficiency 2, ER cargo receptor complex subunit)
- MCM10 (minichromosome maintenance 10 replication initiation factor)
- MELK (maternal embryonic leucine zipper kinase)
- MIS18BP1 (MIS18 binding protein 1)
- MKI67 (marker of proliferation Ki-67)
- NDC80 (NDC80 kinetochore complex component)
- NEIL3 (nei like DNA glycosylase 3)
- NKAP (NFKB activating protein)
- NUF2 (NUF2 component of NDC80 kinetochore complex)
- NUSAP1 (nucleolar and spindle associated protein 1)
- ODC1 (ornithine decarboxylase 1)
- ORC6 (origin recognition complex subunit 6)
- PBK (PDZ binding kinase)
- PCLAF (PCNA clamp associated factor)
- PHF13 (PHD finger protein 13)
- PHF19 (PHD finger protein 19)
- PLK1 (polo like kinase 1)
- POC1A (POC1 centriolar protein A)
- PRC1 (protein regulator of cytokinesis 1)
- PRR11 (proline rich 11)
- PSRC1 (proline and serine rich coiled-coil 1)
- PTTG1 (PTTG1 regulator of sister chromatid separation, securin)
- RACGAP1 (Rac GTPase activating protein 1)
- RAD18 (RAD18 E3 ubiquitin protein ligase)
- RAD51 (RAD51 recombinase)
- RAD51AP1 (RAD51 associated protein 1)
- RAD54B (RAD54 homolog B)
- RAD54L (RAD54 like)
- RARA (retinoic acid receptor alpha)
- RBM23 (RNA binding motif protein 23)
- RFWD3 (ring finger and WD repeat domain 3)
- RGS3 (regulator of G protein signaling 3)
- RRM2 (ribonucleotide reductase regulatory subunit M2)
- SACK1D (scaffolding CK1 anchoring protein D)
- SASS6 (SAS-6 centriolar assembly protein)
- SCLT1 (sodium channel and clathrin linker 1)
- SGO1 (shugoshin 1)
- SHCBP1 (SHC binding and spindle associated 1)
- SKA1 (spindle and kinetochore associated complex subunit 1)
- SKA2 (spindle and kinetochore associated complex subunit 2)
- SKA3 (spindle and kinetochore associated complex subunit 3)
- SLBP (stem-loop histone mRNA binding protein)
- SLF1 (SMC5/6 complex localization factor 1)
- SMYD4 (SET and MYND domain containing 4)
- SPAG5 (sperm associated antigen 5)
- SPDL1 (spindle apparatus coiled-coil protein 1)
- STIL (STIL centriolar assembly protein)
- SUV39H1 (SUV39H1 histone lysine methyltransferase)
- SYTL3 (synaptotagmin like 3)
- TACC3 (transforming acidic coiled-coil containing protein 3)
- TK1 (thymidine kinase 1)
- TNS2 (tensin 2)
- TOP2A (DNA topoisomerase II alpha)
- TPX2 (TPX2 microtubule nucleation factor)
- TRAIP (TRAF interacting protein)
- TTK (TTK protein kinase)
- TYRO3 (TYRO3 protein tyrosine kinase)
- UBE2C (ubiquitin conjugating enzyme E2 C)
- UBE2S (ubiquitin conjugating enzyme E2 S)
- UBE2T (ubiquitin conjugating enzyme E2 T)
- UHRF1 (ubiquitin like with PHD and ring finger domains 1)
- WDR76 (WD repeat domain 76)
- ZGRF1 (zinc finger GRF-type containing 1)
- ZNF799 (zinc finger protein 799)
- ZRANB1 (zinc finger RANBP2-type containing 1)
- ZWINT (ZW10 interacting kinetochore protein)
